Organism: Rattus norvegicus
Source: Enrichr library DrugMatrix
Set type: genes differentially expressed in rat or human cells and tissues after a compound
Resource: https://ntp.niehs.nih.gov/drugmatrix/

Up-regulated or higher (359):
Abcb10, Abcc3, Abi3bp, Acaa2, Acta1, Actn2, Actr10, Adamts9, Adh1c, Agl, Ak3, Akr1a1, Aldh3a2, Ankmy2, Anp32a, Anp32e, Anxa1, Anxa5, Aoc3, Apoe, Arf4, Arid2, Arl2bp, Arl6ip5, Arl8b,
Arrdc2, Asb8, Atp1b1, Atp5f1a, Atp5mc1, Atp5mc3, Atp6ap2, Atp6v1f, Atp6v1h, B4galt7, Bag2, Bag3, Baiap2, Banf1, Bgn, Bles03, Bri3, Btbd1, Bzw2, C10h17orf58, Ca3, Calm2, Calm3, Canx, Casq2,
Cavin3, Cblb, Ccdc47, Ccdc80, Ccn2, Ccn3, Cd1d1, Cd48, Cd63, Cdc42, Cdkn1a, Cebpd, Cggbp1, Chchd4, Ciapin1, Cidea, Cisd1, Clk4, Clu, Cnn1, Col4a5, Col5a1, Col6a3, Cope, Cops4,
Copz2, Cox7a2l, Cp, Cpt1b, Csde1, Csrp1, Csrp3, Cstb, Cyb561, Cyp4b1, Dab2ip, Dcn, Dctn5, Ddi2, Ddit4l, Decr1, Degs1, Dhrs7c, Dkk3, Dram2, Dsp, Dusp7, Dync1li2, Ece1, Eef1b2,
Eif2s3, Eif4ebp1, Eif5, Eln, Emc3, Enc1, Entrep1, Esd, F3, Fam107a, Fam111a, Fbl, Fbln5, Fbxo11, Fgl2, Fhl1, Fkbp5, Flna, Fnbp4, Fth1, Fundc1, Gadd45a, Gal, Gask1b, Gda,
Gdi2, Gfpt2, Ggh, Gle1, Glod5, Glul, Gnb1, Gpc1, Gpcpd1, Gpx3, Hadh, Hbs1l, Herpud1, HIAT1, Hmga2, Hmgn1, Hmox1, Hnrnpa1, Hspb6, Hspb7, Htra1, Htra3, Id1, Id3, Idh3g,
Ifngr1, Igfbp3, Itgb1, Itgb1bp2, Itm2c, Ivns1abp, Jade1, Jam2, Kank1, Kansl2, Kcnk3, Klc1, Klf15, Klf9, Klhl41, Pnp, Lamp1, Lamtor2, Laptm4b, Larp4b, Ldb3, Ldha, Lgals1, Lgals3, Lhfpl6,
Lmcd1, LOC100125365, LOC120101643, Ltbp4, Lum, Lypla2, Lyve1, Maf1, Mbtps1, Mdh1, Med1, Med23, Mfap5, Mfge8, Mgat3, Mgp, Mmp2, Mrfap1, Mrpl16, Mrpl43, Msln, Mthfd2, Mxd4, Mybpc3, Myh11,
Mypn, Nap1l4, Napa, Ndufa5, Ndufaf8, Ndufb11, Nfib, Nlgn2, Nnat, Nnt, Npm1, Nr0b2, Nt5e, Obscn, Ogt, Orai1, Palm2akap2, Pccb, Pcolce, Pdk4, Pdlim1, Pdlim3, Pdlim4, Pdlim5, Pecr,
Phb2, Pi16, Pitpnb, Pkig, Plcg1, Plekha1, Plekhf1, Plod2, Pnpla2, Pole4, Popdc2, Postn, Ppp1cb, Ppp1r18, Ppp1r3c, Ppp2ca, Ppp3ca, Prkag1, Prkag2, Prps1, Psenen, Psma6, Psmd12, Ptgis, Ptgr1,
Pttg1ip, Puf60, Pyroxd2, Rab11fip5, Rack1, Ramp2, Rapgef5, Rarres2, Rbpms, Resf1, RGD1561181, Rheb, Rho, Rhoa, Rnase4, Rnps1, Rock2, Rpl10, Rpl10a, Rpl23, Rpl32, Rpl39, Rpl6, Rps11, Rps15,
Rps19, Rps20, Rps3a, Rps8, Rraga, RT1-Da, Rtl8a, S100a4, Sccpdh, Scn7a, Sec11a, Selenop, Sesn1, Sf3b2, Sfrp2, Sh3bgr, Slc25a20, Slc25a4, Slc7a6, Slc7a9, Sln, Smad5, Smarcd3, Smpd1, Snw1,
Snx3, Sod1, Sorbs1, Xdh, Sparcl1, Spcs3, Spsb1, Srsf5, St3gal5, Stard10, Stard7, Stat3, Stn1, Sub1, Sult1a1, Dst, Sumo3, Sytl2, Tagln, Tcp1, Tcp11l2, Terf2ip, Tfam, Thbs4, Timm8a1,
Tmed10, Tmed9, Tmem147, Tmem14c, Tmem252, Tmem256, Tmem38a, Tmod1, Tnfrsf12a, Tns1, Tob2, Tpm2, Tpt1, Trnt1, Tsc22d1, Tsc22d3, Tsen34, Tspan3, Tubb4b, Txndc12, Ube2g2, Ube2z, Ubl3, Ubqln1, Uqcrc2,
Use1, Usp2, Vdac2, Vim, Wbp1l, Wls, Xirp1, Ybx3, Zfc3h1

Down-regulated or lower (241):
Acadm, Acads, Acadvl, Acat1, Ackr3, Acot13, Adora3, Afg3l2, Akt1, Alas1, Ankrd9, Apln, Apoo, Araf, Atp5f1c, Atp5mf, Atp5pb, Atp5po, Bmal1, Bola1, Bola3, Bsg, Btg2, C13h1orf115, Card19,
Cav1, Cavin1, Cavin2, Ccdc141, Ccdc28a, Ccng1, Cd74, Cdv3l1, Cep19, Chchd3, Chd7, Chpt1, Churc1, Ckm, Cmbl, Cmc1, Col6a1, Coq10a, Coq3, Cox17, Cox6a2, Cox7b, Cox8b, Crat, Cryab,
Cs, Ctsl, Cxxc5, Cycs, Cyyr1, Dek, Dennd2b, Depp1, Dlat, Dmac1, Dnaaf9, Dnajc15, Dnpep, Dusp3, Dyrk2, Echs1, Eef2, Egln1, Egln3, Ehd1, Eif2s2, Eif4e2, Enpep, Ephx2, Eps8,
Fabp4, Fam162a, Fblim1, Fbxl5, Fbxw5, Fh, Fhl2, Fmc1, Fos, G0s2, Galnt2, Gclm, Gfm1, Gja1, Gstp1, Guk1, Habp4, Hacd1, Hadhb, Hibadh, Hikeshi, Hk1, Hnrnpk, Hnrnpm, Hspb8,
Hspe1, Ibsp, Idh3a, Il2rg, Inha, Inpp5a, Iqsec2, Isca1, Jtb, Jup, Kgd4, Kiaa1191, Klf4, Lamb1, Lamtor3, Ldhal1, Ldhb, Lias, Lix1l, LOC100910973, LOC690109, Lrpprc, Ltap1, Macrod1, Man1c1,
Marcks, Marcksl1, Mavs, Mcrip2, Mdh2, Micos10, Miga2, Mmp15, Mpc1, Mrpl27, Mrps14, Mrps18a, Mrps23, Mrps35, Myadm, Myl3, Ndufb10, Ndufb5, Ndufb7, Ndufb8, Ndufs2, Ndufs6, Ndufs7, Ndufv2, Nexn,
Nid2, Nme2, Nrep, Ntmt1, Nudt4, Obscn, Pabir1, Pacc1, Pacsin2, Pcca, Pdcd6, Pdia3, Pdk1, Penk, Pgp, Phlda1, Phldb1, Pkdcc, Pklr, Pla2g5, Plpp7, Plxnd1, Pmpca, Pnrc1, Podxl,
Ppa1, Ppif, Prdx2, Prkab1, Prph, Psma4, Psmb3, Psmc1, Ptcd3, Qki, Raly, Rangrf, Rbis, Rbpms2, Retsat, Rnpep, Rps17, Rrad, Rsl1d1, Samm50, Sdhb, Sdhd, Sec31a, Serpinh1, Sert1,
Shank3, Skic8, Slc12a7, Slc25a3, Slc35f5, Slc38a2, Slc4a3, Slc6a18, Slco2b1, Smyd2, Snapin, Snrnp200, Sod2, Sparc, Spink8, Spop, St3gal6, Stip1, Stmn1, Tagln2, Tcea3, Tfrc, Timm10, Timm17a, Tmem126a,
Tmem41a, Tnni3, Tpm1, Trak1, Trak2, Txnip, Ube2b, Ubr7, Ugp2, Uqcrh, Vdac3, Vegfa, Wipf1, Ybx1, Ywhah, Zfp36l1

Gene set: Haloperidol-21 mg/kg in Corn Oil-Rat-Heart-5d
